# EPS15L1

Organism: Homo sapiens
Source: CM4AI KOLF21J CRISPRi Gene Perturbation Atlas, Harmonizome

Up-regulated genes (284):
ABCC9, ABLIM3, ABO, ADAM2, ADAMTSL1, ADAP2, ADH1A, ADH6, ADRA1A, ADRB2, ALG1L2, ALOX12B, ALPK1, AMER3, AMN, ANAPC10, ANKRD62, ANKS3, ANKS4B, ARHGAP20, B3GNT9, BACE2, BAHCC1, BAZ1A, BCKDHB,
BDKRB2, BLNK, BTLA, BTNL2, C11orf52, C13orf46, C17orf58, C1orf54, CACNG1, CBX8, CCDC116, CCL27, CCR9, CD101, CD164L2, CD247, CDKN2A, CELA2B, CELF6, CFAP221, CFAP276, CFAP97D2, CFI, CHRNB2, CHRNG,
CHST5, CIART, CLDN2, CLTB, COL20A1, COL9A2, CORO6, CRIP2, CRTC3, CSAG3, CXCL1, CXCR4, CYP4F12, DAW1, DHRS9, DLGAP4, DNAH10, DNAJB7, DNAJC5G, DRC1, DSC2, DYNAP, ELL3, ELOVL2, ENO3,
ERICH6B, FABP7, FABP9, FADS6, FAM178B, FAM9B, FAT1, FBN2, FBXO4, FETUB, FGFBP2, FLVCR1, FOXJ1, FSCN1, FUNDC2, GBX1, GDF9, GET4, GGACT, GGT1, GH2, GIPR, GJC2, GJD2, GNRH1,
GOLGA8N, GPAT3, GPR179, GPR20, GPR22, GPR37L1, GPR6, GPR78, GRHPR, GSTK1, GTF2H2C, H1-6, H2BC21, H4C12, HAPLN4, HCRTR1, HHLA2, HLF, HLTF, HMX2, HSPE1, IAH1, IFIT1B, IL33, IL4I1,
INSYN1, IQCN, ITGA10, ITGB3, ITGBL1, KCNJ2, KCNK7, KCNT1, KCNU1, KCTD4, KDM1A, KHDRBS2, KIF19, KIF20A, KLHL6, KLK3, LCN12, LDHB, LGR6, LLGL1, LMX1A, LOC124902436, LPO, LRIT1, LRRC38,
LRRC43, LY6G6C, LYPD5, LYSMD1, LYZL6, MAMLD1, MAP1LC3C, MCHR1, MEP1B, MIA, MITF, MLIP, MMD, MPHOSPH6, MSX2, MTX2, MUCL3, NACA2, NANOGNB, NAT2, NDUFAF3, NLRP1, NLRP3, NOBOX, NOS2,
NOTCH4, NPFF, NPIPB4, NR1H4, NR1I2, NR2F1, NR5A1, NSG2, NTNG2, NWD2, OCIAD1, ODAPH, OLFML1, OR1C1, OR9H1, PARP3, PCDH8, PCDHA9, PCDHGB3, PCDHGB7, PCSK9, PDE7B, PGM5, PIK3C2A, PLEK2,
PNPLA4, PODNL1, PPP2R2B, PSTPIP1, PTGDR2, PTGER1, PTGER2, PTGER4, PTGS1, PTPRQ, RAB12, RASGRF1, RASGRP4, RASL12, RBP3, RBPJL, RFTN2, RGS11, RHEX, RNF135, RSPH10B2, RSPH4A, RTP2, S100A1, S1PR1,
SAMD5, SDCBP, SEPTIN4, SERPINA10, SERPINB3, SERPINB4, SKOR2, SLBP, SLC34A2, SLC44A4, SLC7A4, SMAD2, SMPD3, SNAPC3, SNX31, SPATA4, SPATS1, SPINK9, SPN, SRGAP1, STX11, SULT6B1, SYCP2, SYCP3, SYT15B,
TACSTD2, TAS2R41, TBX22, TCP11L2, TDRD6, TECRL, TERF1, TFAM, TGM1, TH, TLX2, TMEM121, TMEM132D, TMEM184B, TMEM190, TMEM236, TMEM86A, TMPRSS12, TPTE, TRAF3IP3, TRHR, UPK3B, USPL1, VWA7, WFDC11,
WNT9B, WRNIP1, ZDHHC18, ZNF208, ZNF222, ZNF473, ZNF492, ZNF879, ZPLD1
